# CPC006 VCAP 24H-ncgc00165289-01-0.35

Organism: Homo sapiens
Source: Enrichr library LINCS L1000 Chem Pert
Set type: genes differentially expressed after treatment with a drug or compound
Resource: https://clue.io/

Up-regulated or higher (26):
PPIG, EGFR, GPR25, STAT5B, APAF1, IMPG1, KLF9, ARMC8, CDKL5, H2BC5, ABHD2, CHIC2, COL5A1, XK, PSME2, DAXX, ATP5MJ, ELMO1, LYRM1, TFDP1, DEGS1, ARHGEF40, ASB1, OXCT1, CYP2D6,
CLDN9

Down-regulated or lower (13):
ALDH3A2 ATP2A3 CD44 DCAF11 DNAH3 DPF2 FGF18 IGFBP1 NUBP2 OGFRL1 P2RY2 TCF12 TMEM106C
